CRCGN015_MCF10A.WT.HP_24H:E12
Homo sapiens, Harmonizome dataset Carcinogenome Chemical Perturbation Carcinogenicity Signatures

4,4'-methylene-bis(2-methyl?aniline) 11.22 um perturbation at 24 h in MCF10A.WT.HP (Carcinogenome)

Set type: small molecule perturbation
Association: gene-small molecule perturbation associations by differential expression of gene following small molecule perturbation
Measurement: gene expression by L1000 assay

Increased expression (21):
- ADO (2-aminoethanethiol dioxygenase)
- TLR4 (toll like receptor 4)
- MAMLD1 (mastermind like domain containing 1)
- CHMP6 (charged multivesicular body protein 6)
- RELB (RELB proto-oncogene, NF-kB subunit)
- GLOD4 (glyoxalase domain containing 4)
- STAT3 (signal transducer and activator of transcription 3)
- GSPT2 (G1 to S phase transition 2)
- HBA1 (hemoglobin subunit alpha 1)
- DHRS2 (dehydrogenase/reductase 2)
- CCNF (cyclin F)
- TSPAN8 (tetraspanin 8)
- ZNF365 (zinc finger protein 365)
- NRBF2 (nuclear receptor binding factor 2)
- DUSP3 (dual specificity phosphatase 3)
- CCN6 (cellular communication network factor 6)
- SPAG6 (sperm associated antigen 6)
- TGFBR2 (transforming growth factor beta receptor 2)
- GFOD1 (Gfo/Idh/MocA-like oxidoreductase domain containing 1)
- PHKA1 (phosphorylase kinase regulatory subunit alpha 1)
- NUDT11 (nudix hydrolase 11)

Decreased expression (18):
- KIF14 (kinesin family member 14)
- TES (testin LIM domain protein)
- CTNND1 (catenin delta 1)
- COG2 (component of oligomeric golgi complex 2)
- RNF167 (ring finger protein 167)
- PTK2 (protein tyrosine kinase 2)
- CLPX (caseinolytic mitochondrial matrix peptidase chaperone subunit X)
- GDF15 (growth differentiation factor 15)
- ATG3 (autophagy related 3)
- FASN (fatty acid synthase)
- PFN1 (profilin 1)
- NLRP4 (NLR family pyrin domain containing 4)
- ASPM (assembly factor for spindle microtubules)
- VDAC1 (voltage dependent anion channel 1)
- PGCKA1 (PDCD10 and GCKIII kinases associated 1)
- CAV1 (caveolin 1)
- RGS19 (regulator of G protein signaling 19)
- SEMA4A (semaphorin 4A)
